CPC006 SKM1 6H-tg101348-11.1
Homo sapiens, Enrichr library LINCS L1000 Chem Pert

Set type: genes differentially expressed after treatment with a drug or compound
Resource: https://clue.io/

Up-regulated or higher (109):
CCL19, COPZ2, AURKA, CAT, IDUA, ATP2B1, TLCD3A, NR3C1, COPS7B, HDAC6, PRKCQ, FOXC2, GCLC, IQGAP1, GNL3L, ATP6V1E1, PPCDC, BCL11A, ADH5, ICA1, IPO9, DPP4, GJB3, IMPDH1, CLOCK,
KAT8, DSG2, ASRGL1, PKP3, GRIK1, KDM6A, ATAD2, RENBP, C1QA, EPS8L1, EIF4B, GYS1, NOX4, ETV2, RETREG2, CALD1, TRIM13, ATP6V0A2, USP7, CALU, CCND2, XK, BAX, FOSL2, C2orf72,
DNTTIP2, APPBP2, P4HA2, CDH3, STX1A, CEP76, MAIP1, CDHR1, CAPN10, B9D2, ODR4, EI24, CACNA1D, ANK1, DYRK2, TAOK2, HACD3, SKP1, PIGH, VCAM1, CA4, CDC14A, CCL18, ERLIN1, BCL7C,
ACO2, FER, VWA7, AAK1, APOE, C1QB, DHTKD1, EIF1AX, SNCA, PPFIBP1, KLF9, DKFZP434A062, C2CD5, IL13RA1, CEP72, CFH, GOLGA1, ANKRD10, STUM, TJP1, COPS8, BBIP1, DAPK1, CACTIN, ENTREP3,
CETN1, GRID2, GORASP2, CLEC4A, FOXN1, TMEM132A, COA1, XPNPEP2, HEY1

Down-regulated or lower (138):
- ABHD2 (abhydrolase domain containing 2, acylglycerol lipase)
- ADAM20 (ADAM metallopeptidase domain 20)
- ADAMTSL2 (ADAMTS like 2)
- ADRB3 (adrenoceptor beta 3)
- AKR1C1 (aldo-keto reductase family 1 member C1)
- ALX3 (ALX homeobox 3)
- AMD1 (adenosylmethionine decarboxylase 1)
- ANXA2P3 (annexin A2 pseudogene 3)
- AOX1 (aldehyde oxidase 1)
- ASF1B (anti-silencing function 1B histone chaperone)
- ASPN (asporin)
- ATP2A3 (ATPase sarcoplasmic/endoplasmic reticulum Ca2+ transporting 3)
- ATP2C1 (ATPase secretory pathway Ca2+ transporting 1)
- ATP5MG (ATP synthase membrane subunit g)
- BCAT1 (branched chain amino acid transaminase 1)
- BEX4 (brain expressed X-linked 4)
- BICD2 (BICD cargo adaptor 2)
- CAD (carbamoyl-phosphate synthetase 2, aspartate transcarbamylase, and dihydroorotase)
- CASP3 (caspase 3)
- CAT (catalase)
- CD40 (CD40 molecule)
- CD59 (CD59 molecule (CD59 blood group))
- CDC42 (cell division cycle 42)
- CDC42EP2 (CDC42 effector protein 2)
- CDK10 (cyclin dependent kinase 10)
- CDKL3 (cyclin dependent kinase like 3)
- CEMP1 (cementum protein 1)
- CEP135 (centrosomal protein 135)
- CEP57 (centrosomal protein 57)
- CHAT (choline O-acetyltransferase)
- CHMP1B (charged multivesicular body protein 1B)
- CHMP6 (charged multivesicular body protein 6)
- CLIC3 (CLIC family member 3)
- COL11A1 (collagen type XI alpha 1 chain)
- COPE (coat protein complex I subunit epsilon)
- CPE (carboxypeptidase E)
- CPEB1 (cytoplasmic polyadenylation element binding protein 1)
- CPSF7 (cleavage and polyadenylation specific factor 7)
- DDX18 (DEAD-box helicase 18)
- DDX3X (DEAD-box helicase 3 X-linked)
- DIPK2B (divergent protein kinase domain 2B)
- DNPH1 (2'-deoxynucleoside 5'-phosphate N-hydrolase 1)
- DOC2B (double C2 domain beta)
- DOCK9 (dedicator of cytokinesis 9)
- DPF2 (double PHD fingers 2)
- DPP6 (dipeptidyl peptidase like 6)
- DPY19L2P2 (DPY19L2 pseudogene 2)
- DTNA (dystrobrevin alpha)
- ECEL1 (endothelin converting enzyme like 1)
- EFCAB14 (EF-hand calcium binding domain 14)
- EMP1 (epithelial membrane protein 1)
- EPB41L2 (erythrocyte membrane protein band 4.1 like 2)
- ERC2 (ELKS/RAB6-interacting/CAST family member 2)
- EXTL3 (exostosin like glycosyltransferase 3)
- FAM13A (family with sequence similarity 13 member A)
- FAM50A (family with sequence similarity 50 member A)
- FHL1 (four and a half LIM domains 1)
- FHL2 (four and a half LIM domains 2)
- FKBP1A (FKBP prolyl isomerase 1A)
- FRS3 (fibroblast growth factor receptor substrate 3)
- GART (phosphoribosylglycinamide formyltransferase, phosphoribosylglycinamide synthetase, phosphoribosylaminoimidazole synthetase)
- GATA3 (GATA binding protein 3)
- GPX5 (glutathione peroxidase 5)
- GYG2 (glycogenin 2)
- GZMB (granzyme B)
- HBQ1 (hemoglobin subunit theta 1)
- HNRNPL (heterogeneous nuclear ribonucleoprotein L)
- HTATSF1 (HIV-1 Tat specific factor 1)
- ICAM3 (intercellular adhesion molecule 3)
- IER3 (immediate early response 3)
- IGHM (immunoglobulin heavy constant mu)
- IMPG2 (interphotoreceptor matrix proteoglycan 2)
- KCNJ12 (potassium inwardly rectifying channel subfamily J member 12)
- KNOP1 (lysine rich nucleolar protein 1)
- LGALS8 (galectin 8)
- LHCGR (luteinizing hormone/choriogonadotropin receptor)
- LHX1 (LIM homeobox 1)
- LOC100499177
- LPGAT1 (lysophosphatidylglycerol acyltransferase 1)
- MACF1 (microtubule actin crosslinking factor 1)
- MAPKAPK2 (MAPK activated protein kinase 2)
- MBD2 (methyl-CpG binding domain protein 2)
- MELK (maternal embryonic leucine zipper kinase)
- MRPL19 (mitochondrial ribosomal protein L19)
- NIPSNAP1 (nipsnap homolog 1)
- NPR2 (natriuretic peptide receptor 2)
- NQO2 (N-ribosyldihydronicotinamide:quinone dehydrogenase 2)
- NR5A2 (nuclear receptor subfamily 5 group A member 2)
- NUS1P3 (NUS1 pseudogene 3)
- PBX1 (PBX homeobox 1)
- PGRMC1 (progesterone receptor membrane component 1)
- PIK3C3 (phosphatidylinositol 3-kinase catalytic subunit type 3)
- PLP1 (proteolipid protein 1)
- PLS3 (plastin 3)
- PLSCR2 (phospholipid scramblase 2)
- PLSCR4 (phospholipid scramblase 4)
- PLXNA1 (plexin A1)
- PLXNB1 (plexin B1)
- PMEPA1 (prostate transmembrane protein, androgen induced 1)
- PODXL (podocalyxin like)
- POLR3F (RNA polymerase III subunit F)
- PPP1R13L (protein phosphatase 1 regulatory subunit 13 like)
- PSMG1 (proteasome assembly chaperone 1)
- PTP4A2 (protein tyrosine phosphatase 4A2)
- QTGAL (queuosine-tRNA galactosyltransferase)
- RECK (reversion inducing cysteine rich protein with kazal motifs)
- RFX5 (regulatory factor X5)
- RGS5 (regulator of G protein signaling 5)
- RNF39 (ring finger protein 39)
- SEC61A2 (SEC61 translocon subunit alpha 2)
- SERPINB13 (serpin family B member 13)
- SERPINB3 (serpin family B member 3)
- SHLD2 (shieldin complex subunit 2)
- SIKE1 (suppressor of IKBKE 1)
- SLC29A1 (solute carrier family 29 member 1 (Augustine blood group))
- SLC38A6 (solute carrier family 38 member 6)
- SLC38A7 (solute carrier family 38 member 7)
- SMNDC1 (survival motor neuron domain containing 1)
- SNAPC3 (small nuclear RNA activating complex polypeptide 3)
- SNHG20 (small nucleolar RNA host gene 20)
- SNTB2 (syntrophin beta 2)
- SPINK2 (serine peptidase inhibitor Kazal type 2)
- SPN (sialophorin)
- SPPL2B (signal peptide peptidase like 2B)
- SQLE (squalene epoxidase)
- SSTR3 (somatostatin receptor 3)
- SYT1 (synaptotagmin 1)
- TATDN2 (TatD DNase domain containing 2)
- TENT4A (terminal nucleotidyltransferase 4A)
- TIMM9 (translocase of inner mitochondrial membrane 9)
- TMEM267 (transmembrane protein 267)
- TPD52L2 (TPD52 like 2)
- UBE3C (ubiquitin protein ligase E3C)
- URI1 (URI1 prefoldin like chaperone)
- XBP1 (X-box binding protein 1)
- ZNF821 (zinc finger protein 821)
- ZNF83 (zinc finger protein 83)
- ZNF862 (zinc finger protein 862)
